Gene set: GPX4
Species: Homo sapiens
Database: Enrichr library LINCS L1000 CRISPR KO Consensus Sigs
Set type: genes differentially expressed after knockdown, knockout, mutation or overexpression of the named gene
Resource: https://maayanlab.cloud/sigcom-lincs/#/Download

Up-regulated or higher (247):
MT1G, EHD2, GRK5, COL6A2, SOX9, LMO2, MGLL, MGP, CAVIN1, ABAT, TKT, HEY1, PLA1A, BEX1, CD38, PLVAP, RNASE6, MAGEA3, PRRC2A, RPS6KA2, TFPI2, ADAM9, SORBS2, NRCAM, UPP1,
KRT8, BRD4, MET, ZBTB16, MDK, TNFRSF11B, KANK1, PCDH17, MYH11, DDAH1, ERBB2, NR2F1, APOB, LAMP1, GNG11, TMSB15A, SDC4, PDLIM4, RABEP2, MT1HL1, FADS3, MAOB, PROM1, NTRK2, NMU,
ZEB2, ICAM1, LY6E, SPEN, WSB1, MT1X, PRKAR2B, WASF1, RPS4Y1, HBZ, ZNF768, STIMATE, MT1E, RNASE1, MAOA, ADCY1, EREG, PCP4, TPSAB1, CD40, SLC35A2, DBI, GRIA2, CHN2, PLPP3,
ARHGAP29, CADM1, CTNNAL1, A2M, JAG1, PMP22, CCNG2, IGFBP5, IFI6, ACSM3, CLU, G0S2, GLUL, APOLD1, C1QTNF1, NUP93, EFNB2, CTSB, PDE9A, RBPMS, CBS, ARID1A, IL17RB, AZGP1, MT3,
MTF2, ADGRF5, PDE2A, TNC, TF, PLAAT3, SLC24A3, CTSZ, HMOX1, AREG, LSM5, ALB, KRT15, ENG, JMJD6, EPHX1, BCL2L1, ADCY9, TMOD1, COL15A1, SMURF2, FOSB, KRT18, PXDC1, CASP2,
POLD2, PLOD2, MFHAS1, RAI2, HSPA1A, PCOLCE2, EIF5A, MFGE8, SLC2A6, CD320, AQP1, CLDN5, TBXA2R, HS2ST1, PGAP3, ASPH, TPSB2, SLC16A6, PTGS2, MAF, STC2, SYT17, MBTPS1, GUCY1A1, CHMP4A,
ADIRF, LIMCH1, SOBP, APOD, TPBG, HTATIP2, ACKR1, UCP2, AGT, FOLR1, SNX10, BANP, AK4, CITED2, RAP2A, TMEM176B, HMG20B, TGFA, BIK, COBLL1, RGS5, RAPGEF5, STC1, SEC62, CFD,
TMEM158, PLAAT4, NID1, CHI3L2, DHCR24, SLC4A2, RBM47, NPTX2, SERPINB2, LTBP3, SAFB2, PCGF2, VWF, CD200, NBPF10, HHEX, VTCN1, IGFBP6, CDR2L, GPX3, SEC61G, SYBU, KCNJ16, TBL1X, APLP2,
AVL9, ECE1, TFPI, PDE8B, TIMP1, CYB5R3, DLK1, CXCL3, ABCB1, BGN, RND3, CDH5, TGFB1, KCNAB1, GSTT1, CX3CL1, MT1H, MT1F, TBC1D16, IGFBP2, FKBP5, CRISP3, EPS8, ITGA3, SOX13,
C3, SLC39A8, CNR1, NCAM1, MAGEA6, SOX2, EML3, C2CD2, CBX6, MT1M, NAV2, FAM107A, CFB, SAP30, COTL1, MUC1, CCL19, PFKFB3, PLIN2, KRT19, CPM, SAMSN1

Down-regulated or lower (246):
ABHD4, ACTA2, ACTG2, ADA, ADAM28, ADD3, ADGRG2, ADH5, AHNAK2, AKR1B10, ALDH3B2, ALDH5A1, ANO10, ANXA6, AP1S2, AQP3, ARL1, ARL5A, ASNSD1, ATM, ATP5F1C, BACH1, BASP1, BCAT1, BCHE,
BCL11B, BEX3, BMPR1A, BPHL, BPIFA1, BTG3, BTNL8, C1QTNF3, CALD1, CALML5, CAPN3, CASP10, CASP7, CCN2, CCNB2, CCNG1, CD164, CD1E, CD48, CD59, CDC123, CEMIP, CHEK1, CHP1, CHPT1,
CHRNA1, CHRNA3, CIAO3, CLCA2, CLNS1A, CLTB, CNPY3, COL10A1, COL11A1, COL4A5, COL5A2, COX6B1, CPS1, CTSK, CYP1A1, CYP24A1, DAPK1, DIPK1A, DNM1L, DNMT3B, DNTT, DSC1, DSG1, DSG2, DUSP2,
EIF3K, ELOVL4, EMX2, ENC1, ENSA, EPYC, ERBB3, F2RL1, FAP, FAR2, FBN1, FBN2, FBXW7, FCN1, FERMT1, FKBP11, FKBP14, FLG, FXYD3, GALNT14, GAS1, GAS2, GCH1, GDI2, GHITM,
GLCE, GLT8D2, GNLY, GSTA4, GSTP1, GYPC, GZMA, HOPX, HSD17B12, IDE, IDI1, IFITM1, IL2RG, ISLR, ITGA6, IVL, KCTD12, KIF23, KLF10, KLF2, KLK5, KRT16, KRT6A, KRT81, LAPTM4B,
LCE2B, LDB2, LGALSL, LPIN1, LRRC17, LTA4H, LTBP2, LY6D, MAP2K6, MAPKAPK2, MARCKS, MATN3, MBOAT7, MCL1, ME2, MFAP2, MMP11, MNAT1, MORC4, MOXD1, MPHOSPH8, MTDH, MUC4, MUC5B, NCF2,
NELL2, NFKBIE, NMI, NPIPB3, NPM1, NRBF2, NTS, ODAM, OLR1, OPTN, OXA1L, PAK1, PALLD, PAWR, PBX3, PCLAF, PCMTD2, PJA2, PLXNC1, POLR2I, POLR3G, POPDC3, PRKCQ, PRRX1, PRSS23,
PSMD10, PTGES, PTPRZ1, PXDN, RAB4A, RANBP9, RCN2, REEP5, REXO2, RGS4, RHOA, S100A7, S100A8, S100A9, S100P, SCGB1A1, SCGB2A1, SDC1, SEMA3C, SEPHS1, SERPINB3, SERPINB4, SESN1, SKP1, SLC25A6,
SLC2A5, SLC38A6, SMC1A, SMPX, SNRK, SORL1, SPP1, SPRR1B, SRP72, SRSF5, SRSF6, STEAP1, STK10, STK38L, SUB1, TAF10, TARBP1, TCTA, TFDP1, THBS2, TM4SF20, TMED10, TMEM45A, TNFAIP3, TPM2,
TRAK1, TRAM1, TSPAN8, TUFT1, UBE2B, UBE2E3, UBR2, UQCRC2, UQCRFS1, USP16, USP7, USP9X, VASH2, VGLL3, WT1, XPO7, YBX3, YME1L1, ZMYND11, ZNF586, ZNF750
